GSE239844 1 V 0 CRIZOTINIB HUMAN
Homo sapiens, Enrichr library RummaGEO DrugPerturbations 2025

Study: GSE239844
Set type: genes differentially expressed after treatment with a drug or compound
Resource: https://rummageo.com/

Up-regulated or higher (25):
ABCA3, ADCY9, ADHFE1, AKR1A1, CAMK2D, DCAF6, DEGS2, ERBB4, FARP1, FBXL17, GNPTAB, H3-7, HECA, HFE, HINT3, HNMT, HS2ST1, LIFR, PCYOX1, SARM1, SCUBE2, SEC31A, SUFU, TCEA3, ZNF436

Down-regulated or lower (76):
IL33R ITGA5 INIP CIMIP2C ZC3H18 RPL4 ZNF699 DGCR8 SPMAP2 NOVA1 SAPCD2 MFSD2A LPAR1 ACTR3B TIPIN RPL36A FAM162A S100A13 OAS3 PTPDC1 SEC14L2 EFNB2 RRP1B KRTAP5-2 LCP2
MALL TLCD3B TNFRSF12A APRT DUSP6 ABCC9 IPPK FOXD1 FGFR4 ALOXE3 INHBA CTNNB1 NUP54 MT1X EREG HMGA2 INTS8 FOS BNIP3 DNAJB1 NETO2 U2SURP FGF19 RLF ELL2
RAD9A PALD1 PPY SYT12 CLCF1 RHOD ZNF165 P4HA1 VEGFA TELO2 STC2 VEGFC LOC102724023 CCND1 GPR137C EPB41L3 C4orf51 ADAM19 HID1 TIMM8A PSAT1 JCAD GALNT3 CFAP20DC C21orf58
CPOX
